Schizophrenia DOID-1574 human GSE12679 sample 451
Homo sapiens, Enrichr library Disease Perturbations from GEO

Study: GSE12679
Set type: genes differentially expressed in disease samples or models against controls
Resource: http://www.ncbi.nlm.nih.gov/geo/

Up-regulated or higher (319):
AAMDC, ABAT, ABCG2, ACBD6, ALG2, AMMECR1L, ANAPC13, ANKRD13D, ANKRD33B, ANKRD34C, ANKRD46, ANKRD52, ANP32B, AP3S1, APOLD1, ARHGAP36, ARMC1, ARMCX6, ATG101, ATIC, ATP5F1B, B3GAT1, BMI1, BNIP3L, BOC,
BTN3A2, C12orf43, C16orf89, C1D, C2CD2, C2orf80, CABLES2, CALB1, CAV1, CCDC59, CCDC6, CCNB1IP1, CDC16, CDK2AP1, CDR1, CEBPZ, CENATAC, CETN3, CFH, CFHR1, CHCHD1, CHRDL1, CHRM1, CHSY1, CIAO2A,
CLDN5, CLSTN2, CNP, COA3, COL24A1, COX16, CPSF3, CREG2, CRNKL1, CSMD3, CSRP2, CT45A1, CTDSP1, CYFIP1, CYYR1, DACH2, DAP3, DCAF6, DCTN1-AS1, DDHD2, DENND2B, DENND5A, DEPTOR, DIABLO, DPH3,
DROSHA, DSTNP2, DUSP22, DYNLRB2, EBNA1BP2, EBPL, EDF1, EEF1G, EFHD1, EIF2D, EIF3CL, EIF3E, ELOVL4, ENPP2, ENTPD6, EPS8, ERMARD, ETNPPL, FAM107A, FAM171A1, FBXO11, FERMT2, FGF13, FGFR3, FKBP1B,
FRMD5, FSTL5, FUT1, GABRA1, GIMAP7, GJA1, GJB6, GLRX5, GLTP, GNG10, GORASP2, GPC5, GPM6B, GPR19, GRAMD1C, GSDME, GSTM3, GTF2IRD2, GTPBP6, HARS2, HDHD2, HEPACAM, HERC2P9, HMGN2, HNRNPA1P10,
HSD17B4, HTRA1, IFI27L2, IFITM2, IL17D, ITGAE, ITGB3BP, ITM2A, KANK3, KANSL1, KBTBD11, KCNQ1DN, KDELR2, KISS1R, KTN1, LAPTM4A, LDOC1, LHFPL3, LHFPL4, LINC00623, LMO2, LOC100128239, LOC100130837, LOC100190986, LOC100505759,
LOC100506019, LOC100507557, LOC100507635, LOC100509558, LOC100510649, LOC101927151, LOC101930071, LOC158960, LOC284219, LOC286437, LOC389765, LOC401220, LOC644613, LRP4, LRRC37B, LRRC47, MAL, MANSC1, MAP7D2, MAPK6, METTL1, MGC24103, MIOS, MLH1, MLLT11,
MMACHC, MMUT, MORC2, MRPL1, MRPL48, MT-CO1, MT-CO2, MT-CO3, MT-ND4, MYOM2, MYOT, N4BP2L2, NACC2, NCOA4, NDRG1, NDUFA6, NECAB1, NEFH, NFXL1, NKAIN1, NOP58, NXPH1, OLIG1, ORAI3, ORC3,
P2RY14, PAM, PARD6A, PAX6, PCDHB16, PCYOX1L, PEAR1, PEG3-AS1, PIN4, PIR, PITPNC1, PLEKHH1, PMPCA, PNOC, PODXL, POLB, PPDPF, PPP3CA-DT, PRAG1, PRIMA1, PROS1, PRR18, PRXL2A, PRXL2B, PSMD6-AS2,
PSMG2, PTGES3, PTPRZ1, PTTG1IP, PURG, RAB10, RAB40B, RAB9A, RAP1B, RASD1, RBFOX1, RBPJ, RELN, RMI1, RNF182, RPL13A, RPL30, RPS11, RPS25, RWDD1, S100B, SCRG1, SECISBP2L, SELENOP, SF3A2,
SGCG, SGK1, SHE, SKA2, SLC16A1, SLC17A6, SLC1A3, SLC40A1, SLC5A6, SLC6A1, SLC6A13, SLCO3A1, SLITRK1, SLK, SMURF2, SNURF, SOX2-OT, SOX8, SPATA2, SPCS1, SPECC1L, SPHAR, SSR4, STRADB, TARP,
TAX1BP3, TERF1, TESK1, THSD1P1, TIGD1, TJP1, TMEM169, TMEM184C, TMEM192, TMX2, TOP2B, TPRG1L, TRIL, TRIM73, TST, TSTD1, TTYH2, TUBB2B, TULP3, TVP23A, UBA52, UBAP2, USP54, UXT, VAMP4,
VBP1, VSIR, WDR45B, YBEY, YBX1, YTHDF1, ZBBX, ZCCHC24, ZDHHC11, ZFYVE21, ZMPSTE24, ZNF23, ZNF285, ZNF286B, ZNF34, ZNF410, ZNF420, ZNF791, ZRSR2

Down-regulated or lower (281):
ACOT9, ACTR3, ADPRS, AK5, AMIGO2, AMPD2, ANKRD50, ANXA6, ARL17B, ASNSD1, ASPHD2, ASTE1, ATP6V1E2, B3GALT2, BBS12, BCLAF3, BDKRB2, BEX5, BID, BMP15, BOLA3, BTBD1, BTBD6, C10orf88, C15orf61,
C2CD5, C9ORF38, CAMLG, CCL8, CCT3, CD83, CDKN3, CENPS, CFAP46, CFAP95-DT, CFC1, CHCHD4, CHCHD7, CHST10, CHST15, CHSY3, CHURC1, CLCN3, CNDP1, COL9A2, COPG2IT1, COQ10A, COX6B1, COX7A1, CRBN,
CRIM1, CRTAC1, CRYM, CSF2RB, CT45A3, CXCL1, CXCL10, CXCL11, CXCL8, CXCL9, DCUN1D5, DDX25, DDX47, DEMA1, DET1, DIPK1C, DLEU1, DMTF1, DNAJC1, DND1, DPM1, DPPA3, DPY19L2P2, DUSP12, DYNLT2B,
EBAG9, EFR3A, ELAVL2, ELP3, ENC1, ENTREP2, EPHX4, EXOSC8, FAM229B, FAM241B, FLJ23865, FLRT3, FNDC4, FOLR1, FOXR2, FRMPD4, FTSJ3, GAR1, GBP1, GBP2, GBP3, GCH1, GDPD5, GFOD1, GLCE,
GNAZ, GNPAT, GPRASP1, GSKIP, GYG2, HBB, HDHD5, HRCT1, HSPA8, IER3, IGLON5, IL6, INKA2-AS1, IPCEF1, IRAK1, IRF1, IRF2BPL, ISCA1, ISG15, KCNS2, KLHDC8B, KYAT3, LANCL3, LAS1L, LGMN,
LHB, LHX2, LINC00327, LINC00537, LINC01003, LINC01551, LOC100129550, LOC100130331, LOC100130856, LOC100287676, LOC100288985, LOC100506497, LOC100507625, LOC101927310, LOC153546, LOC158402, LOC283516, LOC283713, LOC284939, LOC285178, LOC339978, LOC400099, LOC654342, LOC729732, LRRC4,
LRRN3, LYSMD4, MAGI2, MAIP1, MAML2, MARCHF11, MDH1, MED11, MEIS3P1, MICA, MIR155HG, MLKL, MPHOSPH10, MSMO1, MTFP1, MTMR9, NANOG, NBEAL1, NCAN, NDN, NDUFA12, NHLH1, NIBAN1, NKIRAS1, NLRC5,
NME5, NR3C2, NRN1, NUDCD2, NUDT15, OPCML, OPN3, OTUD6B-AS1, P2RX5, PAF1, PCDH17, PDSS2, PGBD4, PJA2, PLAAT1, PLCB1, PMS2P5, PPIC, PRIM1, PRXL2C, PSMA6, PSMB6, PSMB8, PSMG3, RAB13,
RALA, RAP1GAP2, RGS2, RGS7BP, RILP, RILPL2, RNASEK, RND3, RNF139, RNF150, RNF32-DT, RPIA, RPL23AP7, RPL23AP82, RPL27, RRM1, RSPH1, SAC3D1, SAMHD1, SATB2-AS1, SCARNA15, SEC13, SELENOK, SERINC1, SERPINA3,
SHOX, SIDT2, SLC25A14, SLC25A25-AS1, SLC26A4-AS1, SLC29A3, SLC2A6, SLC36A4, SLC8A2, SLITRK3, SMIM17, SNHG6, SNORA78, SNORD104, SNRPG, SORCS2, SPA17, SPPL2A, SS18L2, STAP2, STRA13, TAC1, TAGLN3, TEKT4P2, TENM2,
TEX10, TIGD5, TIPARP, TIPE1, TMEM14A, TMEM258, TMEM41B, TOX3, TP53TG3B, TRAPPC8, TRIM68, TTC19, TTI2, TUBA4A, U2SURP, UBE2A, UBXN7, UMODL1-AS1, UPP1, VCAM1, VPS37A, VPS4B, WARS1, XAGE-4, XPC,
ZBTB8A, ZMAT2, ZNF239, ZNF35, ZNF511, ZNF830
